Resveratrol_NCI-H1792
Homo sapiens, Harmonizome dataset Tahoe Therapeutics Tahoe 100M Perturbation Atlas

Resveratrol perturbation in NCI-H1792 cell line (Tahoe Therapeutics)

Set type: drug perturbation
Association: gene-drug perturbation associations by differential expression of gene following drug perturbation
Measurement: gene expression by RNA-seq

Increased expression (100):
PCBP2, SMAD3, GPRC5A, NAV2, FNDC3B, EFNA5, HIVEP2, VEGFA, GRB10, SOD2, IMMP2L, IGFBP3, SIPA1L1, GBE1, ZNF292, MAGI2, PDE4D, LRMDA, PHLDA1, RUNX1, CAMK1D, RAD51B, SEPTIN9, VMP1, HDAC9,
TGM2, PRELID2, RARB, KDM2A, C1GALT1, ZNRF1, TMTC2, SRGAP1, IFI44L, ATP2B4, NOTCH2, ABTB2, PLA2G4A, LCOR, SIK3, APLP2, EEF1A1, PDK3, FAM13A, RAB8B, TRIO, RBMS3, PPP1R15A, RERE, NHSL1,
ADAMTS14, GPHN, ECE1, ETV6, SMYD3, TNIP1, EEF2, RPL3, NBAS, SKAP2, RPL4, ZNF638, CDK19, CCSER1, EGFR, PTK2, WDPCP, TANC2, GPAT3, BACE2, PFKP, PTPN14, RHBDF2, FBXL13, FHIP1A,
MIPOL1, ANO6, HELZ, LAMC1, FAM219A, ATXN1, LNPEP, EGLN1, WWTR1, TOP6BL, PCMTD2, CNOT12, LHFPL2, LRBA, ZCCHC7, LGALS12, GALNT18, ANXA1, MAML3, AMPD3, UBA6, MYCBP2, EDIL3, HIPK2, DPYSL3

Decreased expression (100):
- TMSB10 (thymosin beta 10)
- VIM (vimentin)
- GAPDH (glyceraldehyde-3-phosphate dehydrogenase)
- CXCL8 (C-X-C motif chemokine ligand 8)
- TFPI2 (tissue factor pathway inhibitor 2)
- PTMA (prothymosin alpha)
- FN1 (fibronectin 1)
- STC1 (stanniocalcin 1)
- GLCCI1 (glucocorticoid induced 1)
- TIMP1 (TIMP metallopeptidase inhibitor 1)
- TPT1 (tumor protein, translationally-controlled 1)
- FTL (ferritin light chain)
- HSPA5 (heat shock protein family A (Hsp70) member 5)
- PTPN12 (protein tyrosine phosphatase non-receptor type 12)
- SCD (stearoyl-CoA desaturase)
- CD55 (CD55 molecule (Cromer blood group))
- BTG1 (BTG anti-proliferation factor 1)
- S100A6 (S100 calcium binding protein A6)
- SERPINE2 (serpin family E member 2)
- IER3 (immediate early response 3)
- ZMYND8 (zinc finger MYND-type containing 8)
- WSB1 (WD repeat and SOCS box containing 1)
- LRRFIP1 (LRR binding FLII interacting protein 1)
- RAB1A (RAB1A, member RAS oncogene family)
- TM4SF1 (transmembrane 4 L six family member 1)
- ZEB2 (zinc finger E-box binding homeobox 2)
- MARCKS (myristoylated alanine rich protein kinase C substrate)
- PTGS2 (prostaglandin-endoperoxide synthase 2)
- EIF1 (eukaryotic translation initiation factor 1)
- OSMR (oncostatin M receptor)
- LMAN1 (lectin, mannose binding 1)
- RABGEF1 (RAB guanine nucleotide exchange factor 1)
- RBM39 (RNA binding motif protein 39)
- ABCA1 (ATP binding cassette subfamily A member 1)
- ARHGAP5 (Rho GTPase activating protein 5)
- NRG1 (neuregulin 1)
- PGK1 (phosphoglycerate kinase 1)
- KDM3A (lysine demethylase 3A)
- IQGAP1 (IQ motif containing GTPase activating protein 1)
- NAP1L1 (nucleosome assembly protein 1 like 1)
- RPLP1 (ribosomal protein lateral stalk subunit P1)
- SLC38A1 (solute carrier family 38 member 1)
- RPL35A (ribosomal protein L35a)
- NUMB (NUMB endocytic adaptor protein)
- IFI6 (interferon alpha inducible protein 6)
- S100A10 (S100 calcium binding protein A10)
- NPC1 (NPC intracellular cholesterol transporter 1)
- TIMP3 (TIMP metallopeptidase inhibitor 3)
- BMERB1 (bMERB domain containing 1)
- NAMPT (nicotinamide phosphoribosyltransferase)
- RPL34 (ribosomal protein L34)
- EIF5B (eukaryotic translation initiation factor 5B)
- TMSB4X (thymosin beta 4 X-linked)
- DLG1 (discs large MAGUK scaffold protein 1)
- RPS24 (ribosomal protein S24)
- TMEM263 (transmembrane protein 263)
- GNAS (GNAS complex locus)
- GOLGA4 (golgin A4)
- RPS21 (ribosomal protein S21)
- GNB1 (G protein subunit beta 1)
- CD44 (CD44 molecule (IN blood group))
- ANK3 (ankyrin 3)
- HLA-B (major histocompatibility complex, class I, B)
- ZNF804A (zinc finger protein 804A)
- KPNB1 (karyopherin subunit beta 1)
- PRRC2C (proline rich coiled-coil 2C)
- CSGALNACT1 (chondroitin sulfate N-acetylgalactosaminyltransferase 1)
- ANXA2 (annexin A2)
- ARPC2 (actin related protein 2/3 complex subunit 2)
- GCC2 (GRIP and coiled-coil domain containing 2)
- SEMA3A (semaphorin 3A)
- RPLP2 (ribosomal protein lateral stalk subunit P2)
- PNRC1 (proline rich nuclear receptor coactivator 1)
- HMGA2 (high mobility group AT-hook 2)
- MTSS1 (MTSS I-BAR domain containing 1)
- ANKHD1 (ankyrin repeat and KH domain containing 1)
- CP (ceruloplasmin)
- CYP1B1 (cytochrome P450 family 1 subfamily B member 1)
- TPM4 (tropomyosin 4)
- KHDRBS1 (KH RNA binding domain containing, signal transduction associated 1)
- DENND4A (DENN domain containing 4A)
- CAVIN1 (caveolae associated protein 1)
- RASSF8 (Ras association domain family member 8)
- TRPC4AP (transient receptor potential cation channel subfamily C member 4 associated protein)
- RPL37A (ribosomal protein L37a)
- ACTG1 (actin gamma 1)
- RAB13 (RAB13, member RAS oncogene family)
- RPS6 (ribosomal protein S6)
- BZW1 (basic leucine zipper and W2 domains 1)
- RPS29 (ribosomal protein S29)
- RPS19 (ribosomal protein S19)
- THBD (thrombomodulin)
- ALDH1A3 (aldehyde dehydrogenase 1 family member A3)
- DNAJC1 (DnaJ heat shock protein family (Hsp40) member C1)
- NAV3 (neuron navigator 3)
- B2M (beta-2-microglobulin)
- PTPRF (protein tyrosine phosphatase receptor type F)
- RALY (RALY heterogeneous nuclear ribonucleoprotein)
- RPL32 (ribosomal protein L32)
- CLMP (CXADR like cell adhesion molecule)
